CPC006 RKO 6H-necrostatin-1-160.0
Homo sapiens, Enrichr library LINCS L1000 Chem Pert

Set type: genes differentially expressed after treatment with a drug or compound
Resource: https://clue.io/

Up-regulated or higher (94):
- AAGAB (alpha and gamma adaptin binding protein)
- ADAMTS7 (ADAM metallopeptidase with thrombospondin type 1 motif 7)
- ADRB2 (adrenoceptor beta 2)
- AKAP13 (A-kinase anchoring protein 13)
- ALOX5AP (arachidonate 5-lipoxygenase activating protein)
- ARHGAP12 (Rho GTPase activating protein 12)
- ARL6IP4 (ARF like GTPase 6 interacting protein 4)
- ASAP2 (ArfGAP with SH3 domain, ankyrin repeat and PH domain 2)
- AVEN (apoptosis and caspase activation inhibitor)
- BAD (BCL2 associated agonist of cell death)
- BMP3 (bone morphogenetic protein 3)
- CACNA1A (calcium voltage-gated channel subunit alpha1 A)
- CEP104 (centrosomal protein 104)
- CLEC7A (C-type lectin domain containing 7A)
- CNPY2 (canopy FGF signaling regulator 2)
- COL4A3 (collagen type IV alpha 3 chain)
- COPS7B (COP9 signalosome subunit 7B)
- CTAG2 (cancer/testis antigen 2)
- DECR1 (2,4-dienoyl-CoA reductase 1)
- DICER1 (dicer 1, ribonuclease III)
- DKK3 (dickkopf Wnt signaling pathway inhibitor 3)
- DTNA (dystrobrevin alpha)
- DTX2 (deltex E3 ubiquitin ligase 2)
- EIF5A (eukaryotic translation initiation factor 5A)
- EYA2 (EYA transcriptional coactivator and phosphatase 2)
- FASTKD5 (FASTK mitochondrial RNA regulator 5)
- GFUS (GDP-L-fucose synthase)
- HAVCR1 (hepatitis A virus cellular receptor 1)
- HNRNPA3 (heterogeneous nuclear ribonucleoprotein A3)
- HTT (huntingtin)
- HUNK (hormonally up-regulated Neu-associated kinase)
- IFNA14 (interferon alpha 14)
- IFNW1 (interferon omega 1)
- IFT74 (intraflagellar transport 74)
- IGHM (immunoglobulin heavy constant mu)
- IGHMBP2 (immunoglobulin mu DNA binding protein 2)
- IL17RC (interleukin 17 receptor C)
- IL22RA1 (interleukin 22 receptor subunit alpha 1)
- ITGA2 (integrin subunit alpha 2)
- ITGA5 (integrin subunit alpha 5)
- ITGA6 (integrin subunit alpha 6)
- ITGB5 (integrin subunit beta 5)
- ITPR1 (inositol 1,4,5-trisphosphate receptor type 1)
- JUN (Jun proto-oncogene, AP-1 transcription factor subunit)
- KAT6B (lysine acetyltransferase 6B)
- KCNJ12 (potassium inwardly rectifying channel subfamily J member 12)
- KIAA0509
- KNG1 (kininogen 1)
- L1CAM (L1 cell adhesion molecule)
- LAMP2 (lysosome associated membrane protein 2)
- LETM1 (leucine zipper and EF-hand containing transmembrane protein 1)
- LGR4 (leucine rich repeat containing G protein-coupled receptor 4)
- LILRB3 (leukocyte immunoglobulin like receptor B3)
- LMF2 (lipase maturation factor 2)
- LOX (lysyl oxidase)
- MOG (myelin oligodendrocyte glycoprotein)
- MT1G (metallothionein 1G)
- MTCL1 (microtubule crosslinking factor 1)
- MTERF3 (mitochondrial transcription termination factor 3)
- NOX4 (NADPH oxidase 4)
- NPAS2 (neuronal PAS domain protein 2)
- NPRL3 (NPR3 like, GATOR1 complex subunit)
- NPY (neuropeptide Y)
- NRF1 (nuclear respiratory factor 1)
- NSUN6 (NOP2/Sun RNA methyltransferase 6)
- P2RY13 (purinergic receptor P2Y13)
- P2RY14 (purinergic receptor P2Y14)
- PDE4DIP (phosphodiesterase 4D interacting protein)
- PDE6G (phosphodiesterase 6G)
- PIGF (phosphatidylinositol glycan anchor biosynthesis class F)
- PPFIBP2 (PPFIB scaffold protein 2)
- PPIA (peptidylprolyl isomerase A)
- PPIE (peptidylprolyl isomerase E)
- PPP1R14B (protein phosphatase 1 regulatory inhibitor subunit 14B)
- PRNP (prion protein (Kanno blood group))
- QKI (QKI, KH domain containing RNA binding)
- RAB11FIP2 (RAB11 family interacting protein 2)
- RTN3 (reticulon 3)
- SOS2 (SOS Ras/Rho guanine nucleotide exchange factor 2)
- ST8SIA3 (ST8 alpha-N-acetyl-neuraminide alpha-2,8-sialyltransferase 3)
- TALDO1 (transaldolase 1)
- TANC2 (tetratricopeptide repeat, ankyrin repeat and coiled-coil containing 2)
- TAX1BP1 (Tax1 binding protein 1)
- TBC1D1 (TBC1 domain family member 1)
- TBX10 (T-box transcription factor 10)
- TCF3 (transcription factor 3)
- TJAP1 (tight junction associated protein 1)
- TJP1 (tight junction protein 1)
- TM4SF1 (transmembrane 4 L six family member 1)
- UBAP2L (ubiquitin associated protein 2 like)
- UBR7 (ubiquitin protein ligase E3 component n-recognin 7)
- ULK2 (unc-51 like autophagy activating kinase 2)
- WASHC3 (WASH complex subunit 3)
- ZNF132 (zinc finger protein 132)

Down-regulated or lower (57):
- ADGRB3 (adhesion G protein-coupled receptor B3)
- AGRN (agrin)
- AHNAK (AHNAK nucleoprotein)
- AMZ2 (archaelysin family metallopeptidase 2)
- ANGPT2 (angiopoietin 2)
- APOC4 (apolipoprotein C4)
- ASGR2 (asialoglycoprotein receptor 2)
- ATXN7L1 (ataxin 7 like 1)
- BIN1 (bridging integrator 1)
- BTC (betacellulin)
- C2CD2 (C2 calcium dependent domain containing 2)
- C3orf18 (chromosome 3 open reading frame 18)
- C9 (complement C9)
- CA6 (carbonic anhydrase 6)
- CARTPT (CART prepropeptide)
- CD59 (CD59 molecule (CD59 blood group))
- CDC45 (cell division cycle 45)
- CDKN2A (cyclin dependent kinase inhibitor 2A)
- CEACAM5 (CEA cell adhesion molecule 5)
- CENPM (centromere protein M)
- CEP83 (centrosomal protein 83)
- CIB2 (calcium and integrin binding family member 2)
- CNNM1 (cyclin and CBS domain divalent metal cation transport mediator 1)
- COL8A1 (collagen type VIII alpha 1 chain)
- CPNE1 (copine 1)
- CREM (cAMP responsive element modulator)
- CSNK1A1 (casein kinase 1 alpha 1)
- DHRS2 (dehydrogenase/reductase 2)
- DIMT1 (DIM1 rRNA methyltransferase and ribosome maturation factor)
- DPY19L2P2 (DPY19L2 pseudogene 2)
- DSG2 (desmoglein 2)
- DSN1 (DSN1 component of MIS12 kinetochore complex)
- ELAVL1 (ELAV like RNA binding protein 1)
- ERMP1 (endoplasmic reticulum metallopeptidase 1)
- ESS2 (ess-2 spliceosome associated protein)
- ETS2 (ETS proto-oncogene 2, transcription factor)
- F7 (coagulation factor VII)
- FXYD5 (FXYD domain containing ion transport regulator 5)
- GATA2 (GATA binding protein 2)
- GOLPH3L (golgi phosphoprotein 3 like)
- GPATCH8 (G-patch domain containing 8)
- HCG4 (HLA complex group 4)
- HDLBP (high density lipoprotein binding protein)
- HTRA1 (HtrA serine peptidase 1)
- LINC01565 (long independently transcribed non-coding RNA 1565)
- MAP7 (microtubule associated protein 7)
- MROH9 (maestro heat like repeat family member 9)
- NOP14-AS1 (NOP14 antisense RNA 1)
- PRKAR1A (protein kinase cAMP-dependent type I regulatory subunit alpha)
- PSMC6 (proteasome 26S subunit, ATPase 6)
- PVRIG (PVR related immunoglobulin domain containing)
- RASGRP2 (RAS guanyl releasing protein 2)
- SCP2 (sterol carrier protein 2)
- TMEM267 (transmembrane protein 267)
- ZSCAN18 (zinc finger and SCAN domain containing 18)
- ZSCAN2 (zinc finger and SCAN domain containing 2)
- ZWILCH (zwilch kinetochore protein)
